Organism: Homo sapiens
Source: Enrichr library LINCS L1000 Chem Pert
Set type: genes differentially expressed after treatment with a drug or compound
Resource: https://clue.io/

Up-regulated or higher (42):
- ABI2 (abl interactor 2)
- ARID4B (AT-rich interaction domain 4B)
- CAPG (capping actin protein, gelsolin like)
- CAPNS1 (calpain small subunit 1)
- CD320 (CD320 molecule)
- CHAC1 (ChaC glutathione specific gamma-glutamylcyclotransferase 1)
- DBP (D-box binding PAR bZIP transcription factor)
- DEFB1 (defensin beta 1)
- DPF2 (double PHD fingers 2)
- ENDOU (endonuclease, poly(U) specific)
- FOXN1 (forkhead box N1)
- GABBR2 (gamma-aminobutyric acid type B receptor subunit 2)
- HLA-DRA (major histocompatibility complex, class II, DR alpha)
- IL16 (interleukin 16)
- INHBE (inhibin subunit beta E)
- INO80B (INO80 complex subunit B)
- INTS9 (integrator complex subunit 9)
- ITCH (itchy E3 ubiquitin protein ligase)
- JMJD7 (jumonji domain containing 7)
- KBTBD2 (kelch repeat and BTB domain containing 2)
- KCNQ2 (potassium voltage-gated channel subfamily Q member 2)
- MOG (myelin oligodendrocyte glycoprotein)
- MVB12B (multivesicular body subunit 12B)
- NCR1 (natural cytotoxicity triggering receptor 1)
- NET1 (neuroepithelial cell transforming 1)
- NPDC1 (neural proliferation, differentiation and control 1)
- NPEPL1 (aminopeptidase like 1)
- P2RY13 (purinergic receptor P2Y13)
- PGAM1 (phosphoglycerate mutase 1)
- PLXNB2 (plexin B2)
- POLR2I (RNA polymerase II subunit I)
- PRDM2 (PR/SET domain 2)
- PTMA (prothymosin alpha)
- RB1 (RB transcriptional corepressor 1)
- REEP4 (receptor accessory protein 4)
- RPA1 (replication protein A1)
- RPS6KB1 (ribosomal protein S6 kinase B1)
- RREB1 (ras responsive element binding protein 1)
- SOX11 (SRY-box transcription factor 11)
- TAPBPL (TAP binding protein like)
- WNT7A (Wnt family member 7A)
- WSB2 (WD repeat and SOCS box containing 2)

Down-regulated or lower (7):
- ADAR (adenosine deaminase RNA specific)
- ATF7IP (activating transcription factor 7 interacting protein)
- ATP5PO (ATP synthase peripheral stalk subunit OSCP)
- B3GALT2 (beta-1,3-galactosyltransferase 2)
- CCNF (cyclin F)
- EIF5A (eukaryotic translation initiation factor 5A)
- UBE2J1 (ubiquitin conjugating enzyme E2 J1)

Gene set: CPC001 PC3 6H-levcromakalim-10.0
